# Cyclosporin A_MIA PaCa-2

Organism: Homo sapiens
Source: Harmonizome dataset Tahoe Therapeutics Tahoe 100M Perturbation Atlas
Set type: drug perturbation
Association: gene-drug perturbation associations by differential expression of gene following drug perturbation
Measurement: gene expression by RNA-seq

Cyclosporin A perturbation in MIA PaCa-2 cell line (Tahoe Therapeutics)

Increased expression (100):
- ERRFI1 (ERBB receptor feedback inhibitor 1)
- EEF2 (eukaryotic translation elongation factor 2)
- MACF1 (microtubule actin crosslinking factor 1)
- FLNB (filamin B)
- RAI1 (retinoic acid induced 1)
- FMNL2 (formin like 2)
- SLC4A7 (solute carrier family 4 member 7)
- PABPC1 (poly(A) binding protein cytoplasmic 1)
- TXNRD1 (thioredoxin reductase 1)
- LOXL2 (lysyl oxidase like 2)
- UPP1 (uridine phosphorylase 1)
- LOC112694756 (uncharaterized LOC112694756)
- RERE (arginine-glutamic acid dipeptide repeats)
- DYNC1H1 (dynein cytoplasmic 1 heavy chain 1)
- TM4SF1 (transmembrane 4 L six family member 1)
- MYH9 (myosin heavy chain 9)
- NAV2 (neuron navigator 2)
- CAPRIN2 (caprin family member 2)
- UAP1 (UDP-N-acetylglucosamine pyrophosphorylase 1)
- EZR (ezrin)
- HSPA9 (heat shock protein family A (Hsp70) member 9)
- TRIO (trio Rho guanine nucleotide exchange factor)
- PTPRF (protein tyrosine phosphatase receptor type F)
- HSP90B1 (heat shock protein 90 beta family member 1)
- TMEM41B (transmembrane protein 41B)
- CANX (calnexin)
- APP (amyloid beta precursor protein)
- SPAG9 (sperm associated antigen 9)
- CSNK1A1 (casein kinase 1 alpha 1)
- GPRC5A (G protein-coupled receptor class C group 5 member A)
- KLF6 (KLF transcription factor 6)
- ARHGAP5 (Rho GTPase activating protein 5)
- KCNMA1 (potassium calcium-activated channel subfamily M alpha 1)
- P4HB (prolyl 4-hydroxylase subunit beta)
- ASAP2 (ArfGAP with SH3 domain, ankyrin repeat and PH domain 2)
- FNIP1 (folliculin interacting protein 1)
- UBR4 (ubiquitin protein ligase E3 component n-recognin 4)
- BNIP3L (BCL2 interacting protein 3 like)
- ANGPTL4 (angiopoietin like 4)
- SQSTM1 (sequestosome 1)
- PLEC (plectin)
- EREG (epiregulin)
- ESYT2 (extended synaptotagmin 2)
- SREBF2 (sterol regulatory element binding transcription factor 2)
- EIF1 (eukaryotic translation initiation factor 1)
- ITPR3 (inositol 1,4,5-trisphosphate receptor type 3)
- EEF1A1 (eukaryotic translation elongation factor 1 alpha 1)
- WWTR1 (WW domain containing transcription regulator 1)
- AGAP1 (ArfGAP with GTPase domain, ankyrin repeat and PH domain 1)
- OGA (O-GlcNAcase)
- YEATS2 (YEATS domain containing 2)
- TMSB4X (thymosin beta 4 X-linked)
- RABGEF1 (RAB guanine nucleotide exchange factor 1)
- LRRFIP1 (LRR binding FLII interacting protein 1)
- HSPA8 (heat shock protein family A (Hsp70) member 8)
- ADAM17 (ADAM metallopeptidase domain 17)
- ANXA1 (annexin A1)
- FDPS (farnesyl diphosphate synthase)
- PODXL (podocalyxin like)
- TAF15 (TATA-box binding protein associated factor 15)
- KDM4B (lysine demethylase 4B)
- BCAR3 (BCAR3 adaptor protein, NSP family member)
- MINDY2 (MINDY lysine 48 deubiquitinase 2)
- NDRG1 (N-myc downstream regulated 1)
- YWHAQ (tyrosine 3-monooxygenase/tryptophan 5-monooxygenase activation protein theta)
- SLC38A2 (solute carrier family 38 member 2)
- PYGL (glycogen phosphorylase L)
- USP9X (ubiquitin specific peptidase 9 X-linked)
- MKI67 (marker of proliferation Ki-67)
- PLK2 (polo like kinase 2)
- PTP4A2 (protein tyrosine phosphatase 4A2)
- GSK3B (glycogen synthase kinase 3 beta)
- P4HA1 (prolyl 4-hydroxylase subunit alpha 1)
- SMAD3 (SMAD family member 3)
- ACTN1 (actinin alpha 1)
- SMG1 (SMG1 nonsense mediated mRNA decay associated PI3K related kinase)
- RAB7A (RAB7A, member RAS oncogene family)
- RPL3 (ribosomal protein L3)
- ANXA2 (annexin A2)
- CLIP1 (CAP-Gly domain containing linker protein 1)
- MED15 (mediator complex subunit 15)
- HDLBP (high density lipoprotein binding protein)
- DPYSL2 (dihydropyrimidinase like 2)
- BIRC6 (baculoviral IAP repeat containing 6)
- HOOK2 (hook microtubule tethering protein 2)
- VEGFA (vascular endothelial growth factor A)
- MBNL2 (muscleblind like splicing regulator 2)
- USP34 (ubiquitin specific peptidase 34)
- CEP250 (centrosomal protein 250)
- RGS4 (regulator of G protein signaling 4)
- DENND1A (DENN domain containing 1A)
- CDK19 (cyclin dependent kinase 19)
- ARRDC3 (arrestin domain containing 3)
- CLTC (clathrin heavy chain)
- HDAC9 (histone deacetylase 9)
- GIGYF2 (GRB10 interacting GYF protein 2)
- KDM4C (lysine demethylase 4C)
- NONO (non-POU domain containing octamer binding)
- SPTAN1 (spectrin alpha, non-erythrocytic 1)
- LPIN1 (lipin 1)

Decreased expression (100):
- HSP90AA1 (heat shock protein 90 alpha family class A member 1)
- MT2A (metallothionein 2A)
- TMSB10 (thymosin beta 10)
- SEMA3A (semaphorin 3A)
- STAT1 (signal transducer and activator of transcription 1)
- CADM2 (cell adhesion molecule 2)
- POTEF (POTE ankyrin domain family member F)
- CD44 (CD44 molecule (IN blood group))
- TP63 (tumor protein p63)
- HMGA1 (high mobility group AT-hook 1)
- HLA-B (major histocompatibility complex, class I, B)
- DPYD (dihydropyrimidine dehydrogenase)
- PARP14 (poly(ADP-ribose) polymerase family member 14)
- EIF2AK2 (eukaryotic translation initiation factor 2 alpha kinase 2)
- RIGI (RNA sensor RIG-I)
- FTL (ferritin light chain)
- HSP90AB1 (heat shock protein 90 alpha family class B member 1)
- IFIH1 (interferon induced with helicase C domain 1)
- PTMA (prothymosin alpha)
- IFIT2 (interferon induced protein with tetratricopeptide repeats 2)
- SERPINE1 (serpin family E member 1)
- SERPINA3 (serpin family A member 3)
- IFI6 (interferon alpha inducible protein 6)
- CFAP299 (cilia and flagella associated protein 299)
- IFIT3 (interferon induced protein with tetratricopeptide repeats 3)
- IFITM1 (interferon induced transmembrane protein 1)
- RPL35A (ribosomal protein L35a)
- DDX60L (DExD/H-box 60 like)
- RPS19 (ribosomal protein S19)
- ZC3HAV1 (zinc finger CCCH-type containing, antiviral 1)
- SP100 (SP100 nuclear body protein)
- RPL36 (ribosomal protein L36)
- WARS1 (tryptophanyl-tRNA synthetase 1)
- ISG15 (ISG15 ubiquitin like modifier)
- DPH6 (diphthamine biosynthesis 6)
- RPL23 (ribosomal protein L23)
- ENO1 (enolase 1)
- IMMP2L (inner mitochondrial membrane peptidase subunit 2)
- PLSCR1 (phospholipid scramblase 1)
- DEK (DEK proto-oncogene)
- ADGRG6 (adhesion G protein-coupled receptor G6)
- HMGB1 (high mobility group box 1)
- NUCKS1 (nuclear casein kinase and cyclin dependent kinase substrate 1)
- S100A9 (S100 calcium binding protein A9)
- PMP22 (peripheral myelin protein 22)
- PSD3 (pleckstrin and Sec7 domain containing 3)
- RPLP2 (ribosomal protein lateral stalk subunit P2)
- TPI1 (triosephosphate isomerase 1)
- RPL12 (ribosomal protein L12)
- PNISR (PNN interacting serine and arginine rich protein)
- SEMA3C (semaphorin 3C)
- RPS6 (ribosomal protein S6)
- SMC4 (structural maintenance of chromosomes 4)
- RPL19 (ribosomal protein L19)
- RPLP1 (ribosomal protein lateral stalk subunit P1)
- PHLDA1 (pleckstrin homology like domain family A member 1)
- OAS3 (2'-5'-oligoadenylate synthetase 3)
- PKM (pyruvate kinase M1/2)
- TNFRSF6B (TNF receptor superfamily member 6b)
- PFN1 (profilin 1)
- RPS24 (ribosomal protein S24)
- NR2F1 (nuclear receptor subfamily 2 group F member 1)
- HSPD1 (heat shock protein family D (Hsp60) member 1)
- PCBP2 (poly(rC) binding protein 2)
- PNPT1 (polyribonucleotide nucleotidyltransferase 1)
- RAD51B (RAD51 paralog B)
- CCNL1 (cyclin L1)
- SRGN (serglycin)
- MT1E (metallothionein 1E)
- FAF1 (Fas associated factor 1)
- HLA-A (major histocompatibility complex, class I, A)
- RPS14 (ribosomal protein S14)
- RNF213 (ring finger protein 213)
- RPL28 (ribosomal protein L28)
- RPS29 (ribosomal protein S29)
- RPL35 (ribosomal protein L35)
- ZNF292 (zinc finger protein 292)
- RPS5 (ribosomal protein S5)
- IFITM3 (interferon induced transmembrane protein 3)
- SAMHD1 (SAM and HD domain containing deoxynucleoside triphosphate triphosphohydrolase 1)
- TMEM123 (transmembrane protein 123)
- TIMP1 (TIMP metallopeptidase inhibitor 1)
- RBM25 (RNA binding motif protein 25)
- RPS20 (ribosomal protein S20)
- BSG (basigin (Ok blood group))
- HNRNPA2B1 (heterogeneous nuclear ribonucleoprotein A2/B1)
- GCLM (glutamate-cysteine ligase modifier subunit)
- HSPA5 (heat shock protein family A (Hsp70) member 5)
- RPS21 (ribosomal protein S21)
- SMCHD1 (structural maintenance of chromosomes flexible hinge domain containing 1)
- XAF1 (XIAP associated factor 1)
- RPL8 (ribosomal protein L8)
- TAPBP (TAP binding protein)
- MYADM (myeloid associated differentiation marker)
- SMURF1 (SMAD specific E3 ubiquitin protein ligase 1)
- UBB (ubiquitin B)
- IL1RAPL1 (interleukin 1 receptor accessory protein like 1)
- ETNK1 (ethanolamine kinase 1)
- CDK6 (cyclin dependent kinase 6)
- RPS2 (ribosomal protein S2)
